FGFR1_activemutant_58_GSE17916
Homo sapiens, Enrichr library Kinase Perturbations from GEO

Study: GSE17916
Set type: genes differentially expressed after knockdown, knockout, mutation or overexpression of the named gene
Resource: http://www.ncbi.nlm.nih.gov/geo/

Up-regulated or higher (299):
TMTC1, EEF1B2, ETV1, CHN2, GDPD5, SH3KBP1, PAX1, SCARB2, NUAK2, FKBP11, SCN1A, ALPK3, FBXO21, STX8, PIGQ, GRHPR, PAFAH1B2, BRD7, IER3, ACTG1, PER1, BCKDK, NMUR2, SNX14, ATF5,
ADRM1, PPP2R5B, PCDH8, CDCA4, SFT2D3, OTUD3, NCK1, PLA2G12A, ARL13B, DUOX1, DEDD2, GOT1, OXNAD1, NAA80, RAB22A, THOP1, HTRA2, IGF2R, NTHL1, BPGM, DDAH1, COL24A1, EEF1E1, DDB1, ACSL4,
TLE5, GTPBP8, INTS7, ABCC2, TMEM54, TOP1MT, KCNJ12, ROPN1L, CCNB2, PALM2AKAP2, NHSL1, SMTN, OCLN, TSPAN33, ADAM32, SGSH, ZMYND10, CADPS, SMC6, CDC37, EPHA2, ABCB9, RIMS3, SRFBP1, TCTA,
BTG3, IGSF9, SET, TTR, HECW2, RBMX2, TPD52L1, P2RY12, ONECUT1, FLRT3, TMEM97, ARHGEF17, TLE4, ENO1, PDE6D, CLYBL, HM13, SDHB, PRR15, ZFAND6, FYRD1, CFAP20DC, TTN, REN, LMO2,
TRAPPC6B, SCAMP5, MPDU1, NAIP, APLP1, CYB561, KIF3A, HS3ST1, STARD5, GAS2, COMMD1, DIP2C, CLCN5, SOCS2, JTB, TMT1B, DAPK3, TBCE, PECR, DDI2, FAM3D, ABHD2, PROM1, TOMM20, RHBDF2,
MKNK2, PYCR2, UBAP1, EPHB4, NMRAL1, ENPP3, DPAGT1, LDHAL6B, PRSS8, STAM, APOC4, SEC61B, NAT9, PLA2G12B, LRIG1, SERINC2, TGM4, GLRX, NAGS, RAB11FIP2, SOD3, ABCF1, NT5DC2, PDZK1, NECAP1,
IL20RB, HACD2, PAK1, MIP, POLR2E, STAG2, STXBP3, TOM1L1, ZNHIT3, GPX2, SMPDL3B, FGFR1, SRPRA, MICALL2, SATB1, CA9, DTNB, ESPN, AFAP1L1, ACSF3, IL9R, GAD2, PGLYRP1, RTKN, ITIH2,
CDC42SE1, SRPRB, FBLIM1, CHST10, HES6, NRBP1, NIPSNAP1, PTCHD1, RAB25, CARHSP1, HAO1, PI4K2B, SAMSN1, MAPT, IGF2BP2, SLC71A1, NKPD1, DEPDC1B, KNDC1, YWHAB, NIPA2, MYCBP, ACOX2, FKBP8, SPC24,
SPAG7, SPDEF, CD3D, BCL2L13, YKT6, CREB3L1, PFKFB1, LRRC1, PCDH10, PEX19, ACADS, BPNT2, KIAA0513, ERGIC1, B3GALT5, RAB17, MTCH1, TTC7B, KLK10, CPS1, AUH, ZMYND19, CPT1A, SCYL2, TRIP4,
ALDH18A1, RAPGEF5, ALDH3A2, MIA2, HEG1, CLSTN1, CDH18, PHGDH, PSMD3, MARVELD2, ETNK1, HS3ST3B1, ALDH5A1, KRT31, PGBD5, GALE, ATP5PB, MRPL27, PSEN1, XRCC6, ALKBH4, COQ4, POLR2F, REPS1, STK26,
INPP5F, PAQR7, CKMT2, MRPS35, BCAN, SYNGR1, DGKA, BAP1, VPS37C, HSPB8, SMARCE1, LCAT, IGSF8, PDSS1, DSCAML1, IQGAP1, DNAJC2, NSD1, RDH16, CYB5R4, DHX32, GPD1, TUB, CSMD1, SEC14L1,
SEC61A1, SLC2A5, CTNNBL1, MRM2, CPN2, COPA, MON1B, HS2ST1, AIP, PPARGC1A, OXSR1, TIMM10, HMOX2, HIKESHI, C1orf210, PARVA, ICA1, NOTCH4, PPP1R1A, NFKBIL1, MARCHF5, MSN, ARC, CHN1

Down-regulated or lower (300):
ABCC10, ACAA2, ACACB, ACSL3, ACY3, ADAMTS18, ADAMTS5, ADGRL1, ADPRS, ADRA1D, ADRB1, AGPAT1, AGPS, AK1, ALDH4A1, ALKBH7, AMPD2, ANAPC4, ANKRD10, ANKRD12, ANKS3, AP2A1, APAF1, APC2, ARMCX1,
ARMCX4, ATP13A5, ATP1B3, ATP6V0A2, ATXN2, AVPI1, B3GALNT2, B4GALT4, BAG3, BAZ2B, BLOC1S1, BNIP2, BPTF, BTG1, C19orf44, C1QTNF5, C1QTNF6, C21orf91, C6, C6orf89, CACNB4, CAMKK1, CAPRIN2, CBR1, CCDC13,
CCDC33, CCDC87, CCDC90B, CD300LF, CDK10, CERK, CFH, CHFR, CHRNA6, CLDND2, CLEC6A, CLTA, CNOT4, COL16A1, COX5A, CPNE5, CPXM2, CSNK1G1, CST11, CTNNB1, CTRB2, CTSF, CUTA, CYLD, CYP7B1,
DDX25, DENND1B, DENND2B, DERL2, DHRS7B, DKK3, DLG5, DOCK7, DOCK8, DPY19L1, DSE, ECM1, EFNB1, EML3, ENPP4, ERO1B, FADS1, FBLN2, FBXO33, FGL1, FNDC4, FOXH1, GAS2L1, GBA2, GBF1,
GPATCH8, GPR160, GSG1L, GSN, GUCY2F, H2BC18, H6PD, HABP4, HIPK2, HMG20B, HNF1B, HNF4A, HNRNPR, HOMER3, HSPA14, IFNA4, IFT80, ISLR, ITGAX, ITGB3, ITM2B, ITPR2, ITPRID1, JAG2, KCTD12,
KLK4, KRT5, LAMP1, LAMP2, LBX2, LENG9, LGR5, LHX6, LRCH4, LRMDA, LSG1, LTBP4, LTF, LTO1, LY6E, LY6G5B, MAG, MAOB, MATN2, MCAT, MCTS1, MED1, MEST, MFAP2, MLLT11,
MMP17, MMP23B, MPPE1, MRPL52, MTA1, MTNAP1, MYLIP, NADK, NCOR1, NDUFB2, NDUFB4, NFATC3, NFKB1, NHSL3, NID1, NKTR, NOTCH1, NTNG1, NTRK2, OAT, OR5B21, P2RY6, P3H3, PANX1, PARP16,
PCDHB11, PDGFA, PDGFRA, PDGFRL, PDZK1IP1, PFKFB2, PFKFB4, PGK2, PHTF1, PHYH, PLD3, PLPP3, PLXDC2, POGLUT3, POP5, POR, PPIL3, PPP1R12A, PPP1R2, PPP4R3B, PRCP, PRELP, PRG2, PROX2, PTEN,
PTPRS, PUS7, R3HDM1, RAP1GDS1, RAP2A, RAPGEF6, RASA3, RBM8A, RBMS3, RCAN2, RCN3, RDM1, RELA, RGL1, RGS10, RGS12, RHBDL3, RHOV, RMND1, RNF34, RPL10, RPL35A, RPS13, RPS21, RPS23,
RPS28, RPS6KA4, RPS9, S100A3, SCARA3, SEMA6D, SENP8, SF3B3, SIRT7, SKIC8, SLC12A4, SLC22A4, SLC27A1, SLC2A4, SLC2A9, SLC30A5, SLC39A13, SLC43A2, SLC6A6, SLCO3A1, SMAD1, SMURF1, SNAI2, SOBP, SOFU1,
SPATA20, SPEN, SPG7, SPIN1, SSBP3, ST6GALNAC3, STK16, STOX2, SULF2, SUMF1, TAGLN, TANC1, TBC1D13, TCF4, TEX44, TGFBR2, THAP11, THY1, TM2D2, TMEM141, TNFRSF18, TNS2, TOP1, TPP1, TREM2,
TRIM35, TRPV4, TSC22D1, UBE2A, UGT1A6, UHRF2, VAMP4, WDFY3, WIF1, WNT5B, ZBTB20, ZC3H11A, ZFP36L1, ZFYVE19, ZGPAT, ZKSCAN1, ZKSCAN3, ZNF148, ZNF182, ZNF322, ZNF48, ZNF608, ZNF761, ZNF878, ZNHIT1
